Organism: Homo sapiens
Source: Enrichr library LINCS L1000 Chem Pert
Set type: genes differentially expressed after treatment with a drug or compound
Resource: https://clue.io/

Up-regulated or higher (81):
LAMP3, ADAM9, INTS6, WNK1, LMO4, VAT1, LAPTM4B, NEAT1, ANK3, MTHFD2, CXCL9, ALDH2, NAV2, SEL1L3, NQO1, ISG20, YARS1, AKR1C2, CDC42BPA, EIF4EBP1, ASNS, KRT7, RPS6KA2, NRP1, ST3GAL5,
MARCHF6, TACC2, SLC7A11, TMPRSS3, PLPP3, ID4, AKR1B10, ATF4, SIK1, PHGDH, MMP7, PDE4DIP, AKR1C3, TSC22D3, HPGD, TSC22D1, CBS, XPOT, DICER1, GRB10, MLPH, AARS1, MT1M, DDIT4, TCIM,
CTSL, MARS1, PCK2, AKR1C1, SRC, ID1, SLC39A8, KYNU, CEBPB, CXCL13, MYO10, BTG2, RAB4A, RAB25, SLC7A1, IRS2, DDX17, TFPI2, MN1, SULT1A2, AMIGO2, TSKU, SH3YL1, FTH1, FKBP11,
WWC3, ARHGEF2, SULT1A1, CARS1, EPAS1, SCN3A

Down-regulated or lower (75):
ACAT2, ADRB2, ALDOC, ARG1, BEX1, CCNE2, CD24, CD74, CETN2, CNN3, COL1A1, COL5A2, CXCL12, CXCL8, CYP51A1, DCN, DEFA4, DHCR24, DHCR7, EBP, ENC1, FCN1, FDFT1, FDPS, FGFR3,
FKBP14, HBB, HLA-DRA, HMGCR, HMGCS1, HOXB2, HSD17B7, IDI1, IER3, IGL, KIF20A, KRT6A, LAMP5, LEF1, LGALS1, LTF, LY86, MAD2L1, MLLT11, MMP10, MSMO1, NPTX2, NREP, NRN1, NSDHL,
PBK, PDLIM4, PGK1, PLAT, POLE3, PRRG1, RRM2, S100A4, S100A8, S100A9, SATB1, SC5D, SCUBE2, SLC19A2, SLC6A8, SPRR1A, SQLE, SRGN, SUPV3L1, TCN1, THBS1, TNFSF10, VCAM1, VIM, VSNL1

Set: LJP005 HEPG2 24H-neratinib-1.11
